Organism: Homo sapiens
Source: Enrichr library RNAseq Automatic GEO Signatures Human
Set type: genes differentially expressed between conditions of a GEO RNA-seq study

Up-regulated or higher (250):
AC145212.1, ADORA2B, ADRA1D, AEN, AFAP1L1, ANGPTL4, ARHGAP22, ARHGEF2, ARID3A, ASAP2, BCAR3, BCL2L1, BEX2, BOP1, BST2, C11orf68, C1orf122, CACNA2D4, CARD11, CCDC86, CCNB1IP1, CCND1, CD44, CD68, CD82,
CDC42EP1, CDCP1, CENPV, CFAP298, CHIC2, CLDN11, CLIC1, CLTB, CMTM7, CSF2, CTPS1, CYP11A1, DAB2IP, DDX21, DDX60, DESI1, DKC1, DLC1, DNMBP, DSP, DUSP4, EIF4EBP1, ELK3, EMP1, ENC1,
ENG, EPHA2, EPSTI1, ERRFI1, ESRRA, ETV4, ETV5, EVA1A, EXOSC4, F3, FAM86JP, FBXO39, FGF1, FJX1, FLI1, FMN1, FOSL1, FRMD4A, FSCN3, FXYD5, G0S2, GARS1, GEMIN5, GPATCH4, GPR3,
GRWD1, GTPBP4, HDDC2, HERC6, HK2, HMGA1, HSPA9, IFI27, IFI35, IFI44, IFI44L, IFI6, IFIH1, IFIT1, IFIT2, IFIT3, IFITM1, IFITM3, IFRD2, IGF2BP2, IGFBP4, IL11, IL1B, INSYN2B, IRAK1,
IRF9, ISG15, ISG20, KANK3, KCNG1, KIAA0408, KLHDC7B, KRT18, KRT7, KRT8, KRT80, LAMB3, LAP3, LARP6, LGALS9, LINC02693, LTV1, LY6K, LYAR, MAFF, MAP2K3, MAPKAPK3, MARCHF4, MFSD2A, MGLL,
MICALL1, MLKL, MOCOS, MT1E, MT2A, MX1, MX2, MYBBP1A, MYEOV, NCF2, NEDD4L, NFKBIE, NIBAN2, NLRP3, NOP16, NPM3, NT5E, OAS1, OAS2, OAS3, OASL, OSCAR, P2RX5, PAK1IP1, PARP12,
PARP9, PDGFA, PDLIM2, PDLIM4, PES1, PFDN2, PHC2, PHLDA1, PHLDA2, PLAT, PLAUR, PLCXD2, PLD6, PLEKHG7, PLK3, PLSCR1, PNPT1, PODXL, POLR1G, PPME1, PRKAR1B, PROCR, PSAT1, PSME2, PTPRR,
RAB11FIP5, RABEPK, RAC2, RAPGEF3, RGPD5, RIGI, RIN1, ROBO4, RP11-343C2.9, RP11-438J1.1, RP11-45M22.4, RP11-613M10.8, RP11-676M6.1, RPF2, RPL22L1, RRP12, RRP9, RRS1, RSAD2, RTP4, RUVBL1, SAMD9L, SAMHD1, SDSL, SEMA7A,
SH2B3, SH2D5, SHISA5, SIPA1L3, SLC35E4, SLC7A5P1, SLCO4A1, SLFN5, SLFNL1, SMIM29, SMTN, SMURF2, SOCS2, SOX9, SP100, SPHK1, SPOCD1, SPRED3, SPRY4, SRSF12, ST6GALNAC4, STAT1, STC2, STK10, STK40,
STMN3, STX1A, SYNE3, TGM2, TIMP1, TMEM158, TMEM200A, TNFRSF10A, TOMM34, TRIB3, TRIM14, TRIM22, TSKU, UBASH3B, URB1, USP18, USP36, WARS1, WDR43, WNT7B, XAF1, YARS1, ZEB1, ZNF598, ZNF697

Down-regulated or lower (250):
TTLL7, NUTM2E, ZNF469, H2BC21, CDKN2C, GASK1B, PXDN, TRIM29, FZD7, CEP85, E2F8, FAT3, FBLN2, SLCO3A1, ADAMTS15, B3GNT7, GAS1, TMTC1, DUSP2, VSIR, MAP3K6, BDKRB2, BAMBI, RFPL4AL1, PRDM6,
BMP4, ALDH3A2, IER5L, COL12A1, MYLIP, FBN1, BTD, ASPM, FADS2, NRP2, TXNDC16, VTN, TNFRSF8, FKBP9, SPARC, MUC1, TUBB2B, MOXD1, TMEM255A, IQGAP3, NCOA7, KIF15, TGFB2, RP11-109L13.1, PDZK1IP1,
COL4A4, KRABD2, ACSL3, AMOT, PLD1, CLIC3, ID2, LPCAT3, TNC, FIBCD1, SORL1, ZNF117, ITGB8, PAPLN, WNT6, ZBTB5, MATN2, TACSTD2, SMAD6, AKR1C3, AC011330.5, TENT5B, HTRA1, ATOH8, H2AX,
CACNG4, BACC1, MT-CO3, CPQ, MXD3, CXCL6, MID1, NREP, RTN3, CEBPD, INSIG1, ADAMTS5, CH507-9B2.4, CACYBPP2, SLC35A1, RP11-673C5.1, OBSL1, KIF24, SDK1, PCYOX1, SAMD11, CCDC80, STARD5, SEMA3E, SLC2A6,
HMGB2, CTC-435M10.3, FSTL1, DCDC1, KLHL15, PTPRG, SDC2, ABCA5, AGTR1, NFYB, AP003419.11, COL1A1, EFNA1, HPSE, CADM3, GABRQ, SYT11, PCDHGB7, EDIL3, SYNE2, PPL, THBS2, CLSTN2, RP11-468E2.1, SEMA6D,
SLIT3, MT-ATP6, FGFR3, IDH2, MDGA1, AKR1B1, RGPD6, KATNAL2, UPK3BL1, COL11A1, CRB2, KIAA0319, ITGA1, C2CD4C, TENM3, DSE, CCNG2, IL34, MEGF6, DIO2, KCTD16, CEMIP2, SUN2, MKI67, ACKR3,
COL5A1, CORO7-PAM16, LCN2, NRXN3, GNS, CXCL2, IGFBP5, CD109, RPL7P23, ELF3, NUSAP1, GNPTAB, ARHGEF17, NPR3, PODN, MYOCD, SAA4, CHURC1-FNTB, PARD3B, DSC3, TMT1A, RARRES1, VAMP1, DAG1, SOD2,
RP11-411B6.6, CPZ, MAP3K8, GABRE, AASS, RNASE4, C4A, DAPK1, CEP295, FZD2, PLCE1, FLVCR2, LEPR, GFRA1, ERV3-1, FBN2, E2F2, FOLR1, ZNF608, NEURL1B, FAM111A, TMC3, TNS3, PPP2R2B, C1S,
ALX4, DAAM2, ABI3BP, KNTC1, ACTR3C, CDKN1B, TENM2, GPC1, H1-2, OLFML2A, CYP1B1, PIF1, RPL21P119, SLC4A8, ACACB, CFB, RNF144B, EPHA4, COL4A5, CDKN2B, SLX1B, PER3, BCL2L11, C1GALT1C1, DLX3,
SLC38A4, HR, PAMR1, ST6GALNAC2, CYBRD1, PIR, GJA1, TRIM74, H4C15, CPE, RARRES2, FAT4, DHFR, RSRP1, TEN1-CDK3, GOLGA8Q, PRLR, SPTLC3, CYB5A, SULF1, DNM3, FADS1, VWA1, HEG1, AC007163.1

Gene list: Formaldehyde Transformation Compromising Assembly GSE87541 1
Study: GSE87541
